Silenced gene: SGSM3
Species: Homo sapiens
Database: CM4AI KOLF21J CRISPRi Gene Perturbation Atlas, Harmonizome

Up-regulated genes (236):
TACSTD2, TBC1D10C, CABP5, EDDM3B, KMT2B, FOXI2, CXCR4, ADGRF5, DCTPP1, TNFRSF9, KLHL41, RSPH6A, SBK3, VSIR, HRG, RAMACL, FBXO40, OR5B2, TPH1, OSTC, LY6H, LOC124903317, COA8, IL36R, NAA15,
OR2A25, TPRX1, KLRF2, FITM1, TOP3A, CLASP2, COL19A1, HRCT1, COX8C, CLTRN, KCNK4, GALNT15, BMPR1A, ZNF831, SPMIP1, ABCG2, WEE2, XCL1, SUPT20HL2, SNAPIN, SYTL5, TMEM132E, UCK1, TTF2, DCAF12L1,
GPR179, GOLGA7B, GABRG1, NHLRC4, PCDHB10, CYB5D1, TRAT1, NLRP4, GRK5, DCC, GPR132, MMP24OS, PI16, ACTB, OR52E8, MBIP, CPSF1, ANAPC16, PON1, PLA1A, SASH3, ZC3H12D, SPATA31G1, H4C5, TAS2R50,
S100A5, PRSS1, WFDC10A, RTTN, SLC46A3, RAMP3, KCNV1, CHRNA7, C9orf78, H2BK1, MISP3, VIT, GLYAT, NPIPA7, SNCAIP, SLC6A13, NELL1, SLC37A2, ENDOU, SOFU1, ZBTB6, KCNAB1, GPAT2, CYP4F12, TMEM184A,
KIF11, BBC3, H1-6, DRP2, PSMD5, PHGR1, C2CD4B, MPL, VCP, GFM2, AGR3, FATE1, SF3B6, NR0B1, CSNK2A2IP, RNF17, KCNS1, WFDC9, MS4A4E, CHRND, PEAR1, OR10G3, RFX1, HNF4A, MUC17,
CPED1, SSX1, CALHM2, PWP1, CD8A, FAM228A, PCDHB11, CCDC198, SP7, SEZ6L2, CLIC3, CD34, C16orf78, TMEM271, TNFRSF14, NONO, GMFG, CLEC18B, SFTPA2, COPS5, LRRC49, IQGAP1, ZSCAN21, THEM5, KRT77,
GSE1, TMEM72, ZNF879, UBE2R2, CHRM4, TRIB3, CEBPE, PRKCA, ITGAD, ALKBH1, PGA5, AMY1C, MYZAP, MUC7, PLCH2, OGFR, MINAR2, CRISPLD2, C3AR1, GALR3, NPFF, IGIP, ASPM, BFSP2, GPX1,
GPR61, CFHR3, CRTAM, CSNK2B, GNRHR, C2orf66, TTC9B, BTBD19, HBG2, ZAR1, SELE, UCN, LILRB3, CXCL11, MYO7B, CCDC42, EPGN, SLC30A2, SPAG8, FOLR2, PTH1R, RPL3L, CACNG1, SGSM2, SLC7A4,
MYOZ2, LSAMP, FAM135B, GOLGA8A, CCDC9B, DSC1, MRPL42, CFAP54, SFXN1, IFITM5, MBOAT2, RDH8, OR9A4, SESN2, TAS2R42, DMP1, ASCC1, GJB5, KCNK6, SH3KBP1, ADAM7, DDN, ZNF736, TBC1D28, LILRA6,
SLC28A2, DNASE1L2, LSP1, FGF21, NOX3, CASTOR2, GNAT3, USP26, PKIB, DLL4, CTSS
